Almonertinib (hydrochloride)_SW 1271
Homo sapiens, Harmonizome dataset Tahoe Therapeutics Tahoe 100M Perturbation Atlas

Almonertinib (hydrochloride) perturbation in SW 1271 cell line (Tahoe Therapeutics)

Set type: drug perturbation
Association: gene-drug perturbation associations by differential expression of gene following drug perturbation
Measurement: gene expression by RNA-seq

Increased expression (100):
CD44, TPT1, RPS12, BIRC3, RTN4, B2M, ZNF292, VIM, ANKRD28, ETS1, NAP1L1, CENPF, TMSB10, IGFBP3, RPS6, TOP2A, RPS17, HNRNPU, MT2A, HLA-A, FTL, HNRNPA1, YBX3, H3-3B, PRRC2C,
ASH1L, RPS3, S100A9, EFNA5, CUL5, PPIG, PSME4, DIAPH3, NKTR, RPL23, NT5E, RPL31, SRRM2, NCEH1, RPS13, PCBP2, SET, MKI67, PUM2, RNF145, TPX2, RPL26, EIF5B, RPS25, NFKBIA,
UGCG, EGR1, AOPEP, PCNX4, PDE4D, MCL1, SEC62, LIMA1, HLA-B, AKAP9, SCAPER, PCM1, SCAF11, GOLGA2, CELF1, RPS2, MRE11, BABAM2, SENP6, PLIN3, PTPN12, RACK1, NUCB2, THOC2, KMT2E,
KIF20B, CCDC88A, CKAP2, CEP112, NAV2, ACTR2, RPL17-C18orf32, RAB3GAP1, NUCKS1, CSNK1G3, BTBD10, UACA, COX4I1, PACS1, TEAD1, ENO1, BCAS3, UQCRB, ARPP19, TMEM245, FAM3C, ACTG1, SRSF5, HUWE1, SRSF11

Decreased expression (100):
- AHNAK (AHNAK nucleoprotein)
- PLOD2 (procollagen-lysine,2-oxoglutarate 5-dioxygenase 2)
- INTS6 (integrator complex subunit 6)
- HMGA2 (high mobility group AT-hook 2)
- FNDC3B (fibronectin type III domain containing 3B)
- KCNMA1 (potassium calcium-activated channel subfamily M alpha 1)
- ANXA2 (annexin A2)
- CANX (calnexin)
- ATM (ATM serine/threonine kinase)
- GAPDH (glyceraldehyde-3-phosphate dehydrogenase)
- FUS (FUS DNA/RNA binding protein)
- HIVEP2 (HIVEP zinc finger 2)
- ZNF638 (zinc finger protein 638)
- N4BP2L2 (NEDD4 binding protein 2 like 2)
- RABGEF1 (RAB guanine nucleotide exchange factor 1)
- PALM2AKAP2 (PALM2 and AKAP2 fusion)
- SERPINE2 (serpin family E member 2)
- ELOF1 (elongation factor 1)
- PRKCA (protein kinase C alpha)
- MTHFD1L (methylenetetrahydrofolate dehydrogenase (NADP+ dependent) 1 like)
- BMPR2 (bone morphogenetic protein receptor type 2)
- UBE2E2 (ubiquitin conjugating enzyme E2 E2)
- ZC3HAV1 (zinc finger CCCH-type containing, antiviral 1)
- AHNAK2 (AHNAK nucleoprotein 2)
- ANKRD11 (ankyrin repeat domain 11)
- RAI14 (retinoic acid induced 14)
- KIF5B (kinesin family member 5B)
- ERC1 (ELKS/RAB6-interacting/CAST family member 1)
- NFE2L2 (NFE2 like bZIP transcription factor 2)
- HSPA5 (heat shock protein family A (Hsp70) member 5)
- LPP (LIM domain containing preferred translocation partner in lipoma)
- FMN1 (formin 1)
- LDHA (lactate dehydrogenase A)
- HSP90AA1 (heat shock protein 90 alpha family class A member 1)
- LRCH3 (leucine rich repeats and calponin homology domain containing 3)
- ABTB2 (ankyrin repeat and BTB domain containing 2)
- MACF1 (microtubule actin crosslinking factor 1)
- TAS2R14 (taste 2 receptor member 14)
- TAOK1 (TAO kinase 1)
- ZSWIM6 (zinc finger SWIM-type containing 6)
- IL1RAP (interleukin 1 receptor accessory protein)
- RALY (RALY heterogeneous nuclear ribonucleoprotein)
- SPTBN1 (spectrin beta, non-erythrocytic 1)
- CAPRIN2 (caprin family member 2)
- KDM4B (lysine demethylase 4B)
- FLNA (filamin A)
- ITGB1 (integrin subunit beta 1)
- TVP23C-CDRT4 (TVP23C-CDRT4 readthrough)
- ATG7 (autophagy related 7)
- CDK13 (cyclin dependent kinase 13)
- TAF1D (TATA-box binding protein associated factor, RNA polymerase I subunit D)
- MBNL1 (muscleblind like splicing regulator 1)
- USP53 (ubiquitin specific peptidase 53)
- ITGA3 (integrin subunit alpha 3)
- STXBP5 (syntaxin binding protein 5)
- GOLGB1 (golgin B1)
- ERO1A (endoplasmic reticulum oxidoreductase 1 alpha)
- GFPT1 (glutamine--fructose-6-phosphate transaminase 1)
- ITGA2 (integrin subunit alpha 2)
- SH3KBP1 (SH3 domain containing kinase binding protein 1)
- UBC (ubiquitin C)
- TTC19 (tetratricopeptide repeat domain 19)
- FAM177A1 (family with sequence similarity 177 member A1)
- CLTC (clathrin heavy chain)
- SPTAN1 (spectrin alpha, non-erythrocytic 1)
- HNRNPA2B1 (heterogeneous nuclear ribonucleoprotein A2/B1)
- AHI1 (Abelson helper integration site 1)
- CAVIN1 (caveolae associated protein 1)
- TTC3 (tetratricopeptide repeat domain 3)
- DDX5 (DEAD-box helicase 5)
- NPAS2 (neuronal PAS domain protein 2)
- GNA12 (G protein subunit alpha 12)
- ZFAND3 (zinc finger AN1-type containing 3)
- AEBP2 (AE binding protein 2)
- ERRFI1 (ERBB receptor feedback inhibitor 1)
- ARHGAP12 (Rho GTPase activating protein 12)
- GPATCH2L (G-patch domain containing 2 like)
- HSPA8 (heat shock protein family A (Hsp70) member 8)
- KIAA1671 (KIAA1671)
- NR3C1 (nuclear receptor subfamily 3 group C member 1)
- PODXL (podocalyxin like)
- PRRC1 (proline rich coiled-coil 1)
- TMEM14B (transmembrane protein 14B)
- RNF213 (ring finger protein 213)
- ERC2 (ELKS/RAB6-interacting/CAST family member 2)
- FMNL2 (formin like 2)
- SPOCK1 (SPARC (osteonectin), cwcv and kazal like domains proteoglycan 1)
- ARL17B (ARF like GTPase 17B)
- GPR75-ASB3 (GPR75-ASB3 readthrough)
- PRELID2 (PRELI domain containing 2)
- NUFIP2 (nuclear FMR1 interacting protein 2)
- TBC1D8 (TBC1 domain family member 8)
- ZFYVE28 (zinc finger FYVE-type containing 28)
- TLE4 (TLE family member 4, transcriptional corepressor)
- BZW1 (basic leucine zipper and W2 domains 1)
- DENND1A (DENN domain containing 1A)
- CTBP2 (C-terminal binding protein 2)
- CCND1 (cyclin D1)
- HMGB1 (high mobility group box 1)
- PMEPA1 (prostate transmembrane protein, androgen induced 1)
